Gene set: CPC013 HCC515 6H-BRD-K41925105-10.0
Species: Homo sapiens
Database: Enrichr library LINCS L1000 Chem Pert
Set type: genes differentially expressed after treatment with a drug or compound
Resource: https://clue.io/

Up-regulated or higher (38):
ACO2, ADD3, AMACR, ANP32A, APEH, APOE, BSPRY, C11orf71, CCDC25, CCHCR1, CYP4B1, DDX19A, DICER1, ERAP1, HADHA, HMBS, HNF4G, HNRNPA3, HOMER2, HSP90B1, HSPH1, IFI44L, IFNAR1, IGHM, IL6ST,
INF2, JUN, MAP3K7, MELK, MTMR7, NREP, PCLAF, PHGDH, POLG2, PRCP, TRIB3, UBE3B, ZNF586

Down-regulated or lower (56):
- ACSBG1 (acyl-CoA synthetase bubblegum family member 1)
- ADCK2 (aarF domain containing kinase 2)
- AKR1C3 (aldo-keto reductase family 1 member C3)
- ALOX5AP (arachidonate 5-lipoxygenase activating protein)
- ANKRA2 (ankyrin repeat family A member 2)
- AP3S2 (adaptor related protein complex 3 subunit sigma 2)
- APMAP (adipocyte plasma membrane associated protein)
- AQP1 (aquaporin 1 (Colton blood group))
- BICD2 (BICD cargo adaptor 2)
- BNIP3 (BCL2 interacting protein 3)
- CACNB1 (calcium voltage-gated channel auxiliary subunit beta 1)
- CD163 (CD163 molecule)
- CD3E (CD3 epsilon subunit of T-cell receptor complex)
- CD59 (CD59 molecule (CD59 blood group))
- CDC14B (cell division cycle 14B)
- CEND1 (cell cycle exit and neuronal differentiation 1)
- CHRNG (cholinergic receptor nicotinic gamma subunit)
- CNOT4 (CCR4-NOT transcription complex subunit 4)
- CPNE6 (copine 6)
- DNPH1 (2'-deoxynucleoside 5'-phosphate N-hydrolase 1)
- DPY19L2P2 (DPY19L2 pseudogene 2)
- DTNB (dystrobrevin beta)
- ELOVL6 (ELOVL fatty acid elongase 6)
- FERMT2 (FERM domain containing kindlin 2)
- FOS (Fos proto-oncogene, AP-1 transcription factor subunit)
- FRMPD4 (FERM and PDZ domain containing 4)
- FRS3 (fibroblast growth factor receptor substrate 3)
- GPAA1 (glycosylphosphatidylinositol anchor attachment 1)
- HSP90B1 (heat shock protein 90 beta family member 1)
- HSPA13 (heat shock protein family A (Hsp70) member 13)
- IDH2 (isocitrate dehydrogenase (NADP(+)) 2)
- IDUA (alpha-L-iduronidase)
- ITSN1 (intersectin 1)
- KCNK7 (potassium two pore domain channel subfamily K member 7)
- KNOP1 (lysine rich nucleolar protein 1)
- KPNA6 (karyopherin subunit alpha 6)
- LDB3 (LIM domain binding 3)
- LMF2 (lipase maturation factor 2)
- MAP3K12 (mitogen-activated protein kinase kinase kinase 12)
- NFKBIE (NFKB inhibitor epsilon)
- NQO2 (N-ribosyldihydronicotinamide:quinone dehydrogenase 2)
- NRG1 (neuregulin 1)
- NRSN2 (neurensin 2)
- NRTN (neurturin)
- NSUN5P1 (NSUN5 pseudogene 1)
- OR2W1 (olfactory receptor family 2 subfamily W member 1)
- PEA15 (proliferation and apoptosis adaptor protein 15)
- PHKB (phosphorylase kinase regulatory subunit beta)
- PODNL1 (podocan like 1)
- PON1 (paraoxonase 1)
- PPP2R3C (protein phosphatase 2 regulatory subunit B''gamma)
- SH3BP5 (SH3 domain binding protein 5)
- TMEM230 (transmembrane protein 230)
- VCL (vinculin)
- ZCCHC24 (zinc finger CCHC-type containing 24)
- ZNF473 (zinc finger protein 473)
